Gene list: U2Os Lines Transfected Microrna-571 GSE118998 1
Species: Homo sapiens
Database: Enrichr library RNAseq Automatic GEO Signatures Human
Study: GSE118998
Set type: genes differentially expressed between conditions of a GEO RNA-seq study

Up-regulated or higher (250):
AARS1, ABCE1, ADAMTS1, ADD1, ADPRM, AEN, AGTPBP1, AKAP11, AKNA, ALDH1L2, ALKBH3, ALKBH8, AMACR, ANKRD11, AP3M1, AP3S2, ARFRP1, ARRDC4, ASNS, ASNSP1, ATF3, ATXN2L, AUNIP, AXIN1, BLM,
BLTP3A, BRD1, BRD9, C11orf58, C19orf48P, CANX, CARS1, CCNB1IP1, CCPG1, CDH2, CEBPG, CH17-296N19.1, CHAC1, CHIC2, CHORDC1, CIDECP1, CIRBP, CLCN3, CLIC4, CLINT1, COPB1, COX19, CREBRF, CSGALNACT2, CTH,
CTTNBP2NL, DCPH1, DDIT3, DDIT4, DDR2, DESI2, DHX36, DMTF1, DNAH14, DNAJC5, DR1, DSG2, DTL, DYNC1LI1, EAPP, EGR1, EIF5, ELAVL1, EPS8, ERRFI1, ETF1, FAM107B, FAM53C, FBXL4, FEM1B,
FERRY3, FOXC1, G2E3, GABPB1, GADD45A, GARS1, GFPT1, GIN1, GOLGA5, GOLPH3L, GOT1, GPT2, H1-0, H4C14, HAPSTR1, HAUS3, HELZ2, HERPUD1, HIF1A, HMMR, HSPA13, IARS1, IFNGR1, IFRD1, IKZF5,
IL6ST, ING3, ISL2, JMJD1C, JRK, KANSL2, KCTD5, KIF18A, KIF5B, KLC1, KLF10, KYAT3, LANCL1, LNPK, LRCH2, LRIG3, LRRC40, MACO1, MAML1, MARCHF7, MARS1, MCM10, MCPH1, MEF2A, MMS22L,
MOSPD1, MRPS10, MRPS31P5, MTHFD2, NAA15, NAA40, NARS1, NBPF1, NCOA4, NEIL3, NEK1, NFIL3, NFXL1, NFYB, NHSL1, NMD3, NR1D2, OBI1, ODC1, OSTN, PARP11, PCK2, PCM1, PDPK1, PELI1,
PJA2, PKN2, PLRG1, PMAIP1, POC5, PPAT, PREPL, PRIM1, PRKAB2, PRPF19, PSAT1, RAD21, RAD51AP1, RB1CC1, RCHY1, RFT1, RGS16, RHBDD3, RHOB, RIMOC1, RMI1, RNF13, RNF14, RNF2, RNF216P1,
RNFT1, RSL24D1, SARS1, SCYL2, SCYL3, SDE2, SEC16A, SERINC1, SESN2, SH2B3, SIRT1, SKA1, SLC19A1, SLC1A5, SLC25A36, SLC25A40, SLC38A1, SLC38A2, SLC39A14, SLC3A2, SLC43A1, SLC7A1, SLC7A11, SLC7A5, SMC3,
SMG1P5, SMIM11, SNHG32, SP3, SPECC1L, STAM, STC2, TARS1, TC2N, TCF12, TIPARP, TLK2, TMEM106B, TMEM129, TMEM184C, TMEM209, TMPO, TNKS, TP53BP2, TRIB3, TRIM23, TRUB1, TSC22D3, TSEN15, TSTD2,
TUBE1, TXNIP, TYW5, UCHL5, USP1, USP15, USP38, VEZT, WASF2, WASL, XBP1, XPOT, XRCC3, YARS1, YPEL2, ZBTB11, ZC3H15, ZC3H3, ZFR, ZKSCAN8, ZNF184, ZNF451, ZNF654, ZNF92, ZRANB1

Down-regulated or lower (250):
PFN1, MTCL2, HMGCS1, DNM1, MEN1, SHFL, COX16, LSM3, SOD1, DDX54, SRSF7, PRORP, SF3B5, ATP5F1E, RP11-452N17.1, CST3, MAGED1, MSS51, GADD45B, ATP5MC3, LAMTOR5, NSDHL, NPIPB11, ALDOA, RNASE4,
PLAT, C1orf35, FER1L4, TBCD, SULT1A3, SNX12, SENP3-EIF4A1, COL7A1, RP11-529K1.3, RP11-726G1.1, SOX12, GPATCH3, CDKN1A, TECR, B4GALNT4, CHMP1A, MANF, TCEAL9, MAGED2, PIMREG, MRPS21, TUBB, ADAM11, TPM2, TRIR,
NDRG1, SNRPD1, SMARCB1, FRG2, CENPB, NDUFA1, HMGCR, NUCB1, SNTB2, GSTZ1, ATP5MC1, GALK1, FDPS, ARHGEF39, MCM7, NBPF10, ENDOG, TRAPPC1, CAVIN1, RHOV, DPP7, PRDX1, UBL4A, POLR2L, PNP,
RNPS1, FSCN1, FTSJ3, PET100, RTL8C, TBL3, ELAC2, SRRT, GNB3, ADM5, EIF4A1, COA4, RP4-635E18.9, MMP15, RP11-231C14.4, SEPTIN9, INO80B-WBP1, SMIM11B, OBSL1, KCNJ14, RPL36AL, HAND1, NELFE, ACTB, HSPA1B,
ZCCHC12, RP11-468E2.1, MRPL17, ATP5ME, RP11-1415C14.4, TARS2, ABT1, AP1G2, VARS2, GTF2H5, H2AC19, DBI, EIF3C, ZCCHC17, RTL8A, MICA, MT-ND6, NUDC, STEAP3, ZNF593, FUS, SLC25A5, INSIG1, PA2G4, INTS6L,
HYPK, BTG2, SNRNP25, ACTG1, HACD3, C1S, PMM2, KLHL17, DARS2, SH3BP1, SAFB, BRD2, CTSA, HMG20B, SLC35A4, SQLE, PSMD3, HSPA8, CA2, FHOD1, NT5DC2, LIG1, AOC3, ATP6V0D1, IDI1,
SNRNP70, ISYNA1, LZTS2, AURKAIP1, WDR6, NDUFS5, DBN1, UBL5, PPP2R1A, DPYSL2, CNPY4, ANXA6, NDUFB7, ALYREF, SRSF2, CLASRP, BTN3A2, NFATC4, HEXIM1, CDK11A, PEX6, FKBP10, CA8, PKM, UBAP1L,
EIF4A2, IMP3, PFDN5, VASH1, MSMO1, BTN3A3, NPIPB5, GYS1, COX6B1, DDX23, COMMD4, NLGN2, AATF, HSP90AA1, NDUFB3, MTX1, DNAJB1, SURF6, FAM32A, SLC22A17, MCRS1, FAM184A, SLC26A6, LRRC59, LENG8,
MT1X, SPAG5, BMS1, IGFBP5, RP11-20I23.1, TMSB10, NPIPB3, YJU2, CHD4, CXXC1, GFPT2, CLK2, ARL2, IK, ZBTB4, IRF3, MAGED4B, RRM2, PHB1, PPP1R10, LOC102724594, RPS14, ACSS2, PGAM1, GLUL,
TRPT1, DMPK, HMGB3, PTOV1, ATP5MJ, HSPE1, RP11-435I10.4, TTLL3, MYL6, BLOC1S3, SLC6A8, RBMX, PPIA, RBM8A, GDPD3, TUBB6, CXCR4, TUBB4B, YJEFN3, RPL7A, MRPL51, CKMT1B, EMC6, EIF4E2, FOSB
